GSE210476 11 V 6 RUTAECARPINE HUMAN
Homo sapiens, Enrichr library RummaGEO DrugPerturbations 2025

Study: GSE210476
Set type: genes differentially expressed after treatment with a drug or compound
Resource: https://rummageo.com/

Up-regulated or higher (93):
- ABCC1 (ATP binding cassette subfamily C member 1 (ABCC1 blood group))
- ACOX3 (acyl-CoA oxidase 3, pristanoyl)
- ADAM23 (ADAM metallopeptidase domain 23)
- ADCY9 (adenylate cyclase 9)
- ADGRF1 (adhesion G protein-coupled receptor F1)
- ALG10B (ALG10 alpha-1,2-glucosyltransferase B)
- AMPD3 (adenosine monophosphate deaminase 3)
- ARL6IP5 (ARF like GTPase 6 interacting protein 5)
- ARPC3 (actin related protein 2/3 complex subunit 3)
- ATP1B2 (ATPase Na+/K+ transporting subunit beta 2)
- ATXN7L3 (ataxin 7 like 3)
- BCL11B (BCL11 transcription factor B)
- BRINP1 (BMP/retinoic acid inducible neural specific 1)
- C5orf15 (chromosome 5 open reading frame 15)
- C9orf78 (chromosome 9 open reading frame 78)
- CD40 (CD40 molecule)
- CDK5RAP2 (CDK5 regulatory subunit associated protein 2)
- CHMP7 (charged multivesicular body protein 7)
- CRIM1 (cysteine rich transmembrane BMP regulator 1)
- CRTC3 (CREB regulated transcription coactivator 3)
- CTSO (cathepsin O)
- CYP1A1 (cytochrome P450 family 1 subfamily A member 1)
- CYP2J2 (cytochrome P450 family 2 subfamily J member 2)
- DDB1 (damage specific DNA binding protein 1)
- DNAJB6 (DnaJ heat shock protein family (Hsp40) member B6)
- DNAJC25-GNG10 (DNAJC25-GNG10 readthrough)
- DOK6 (docking protein 6)
- DTX2 (deltex E3 ubiquitin ligase 2)
- DYNC1H1 (dynein cytoplasmic 1 heavy chain 1)
- ELOA (elongin A)
- EML4 (EMAP like 4)
- ETV3 (ETS variant transcription factor 3)
- FAM184B (family with sequence similarity 184 member B)
- GFPT2 (glutamine--fructose-6-phosphate transaminase 2)
- GLYR1 (glyoxylate reductase 1 homolog)
- GPR68 (G protein-coupled receptor 68)
- GRB2 (growth factor receptor bound protein 2)
- HNRNPL (heterogeneous nuclear ribonucleoprotein L)
- IPMK (inositol polyphosphate multikinase)
- ITGA1 (integrin subunit alpha 1)
- KEAP1 (kelch like ECH associated protein 1)
- KRT7 (keratin 7)
- KYNU (kynureninase)
- LRTM2 (leucine rich repeat transmembrane protein 2)
- MED25 (mediator complex subunit 25)
- MEIS1 (Meis homeobox 1)
- MINK1 (misshapen like kinase 1)
- MMAA (metabolism of cobalamin associated A)
- NCF1 (neutrophil cytosolic factor 1)
- NFE2L2 (NFE2 like bZIP transcription factor 2)
- NMT2 (N-myristoyltransferase 2)
- NQO1 (NAD(P)H quinone dehydrogenase 1)
- PEDS1 (plasmanylethanolamine desaturase 1)
- PLD2 (phospholipase D2)
- PLEKHM3 (pleckstrin homology domain containing M3)
- PLIN5 (perilipin 5)
- PSMD1 (proteasome 26S subunit, non-ATPase 1)
- PSMD2 (proteasome 26S subunit ubiquitin receptor, non-ATPase 2)
- PSME3IP1 (proteasome activator subunit 3 interacting protein 1)
- PTPRJ (protein tyrosine phosphatase receptor type J)
- QRICH1 (glutamine rich 1)
- RAB14 (RAB14, member RAS oncogene family)
- RARG (retinoic acid receptor gamma)
- RBP5 (retinol binding protein 5)
- RNF222 (ring finger protein 222)
- RSRC2 (arginine and serine rich coiled-coil 2)
- SBNO2 (strawberry notch homolog 2)
- SEMA6B (semaphorin 6B)
- SLC25A19 (solute carrier family 25 member 19)
- SLC25A44 (solute carrier family 25 member 44)
- SLC2A6 (solute carrier family 2 member 6)
- SMG8 (SMG8 nonsense mediated mRNA decay factor)
- SOD2 (superoxide dismutase 2)
- SQSTM1 (sequestosome 1)
- SUSD6 (sushi domain containing 6)
- TALDO1 (transaldolase 1)
- TMEM132A (transmembrane protein 132A)
- TNIP1 (TNFAIP3 interacting protein 1)
- TRA2B (transformer 2 beta homolog)
- TRAFD1 (TRAF-type zinc finger domain containing 1)
- TSPAN33 (tetraspanin 33)
- TTI1 (TELO2 interacting protein 1)
- UBE2O (ubiquitin conjugating enzyme E2 O)
- UBR1 (ubiquitin protein ligase E3 component n-recognin 1)
- UNC5C (unc-5 netrin receptor C)
- USB1 (U6 snRNA biogenesis phosphodiesterase 1)
- USP19 (ubiquitin specific peptidase 19)
- WBP11 (WW domain binding protein 11)
- WSB2 (WD repeat and SOCS box containing 2)
- YWHAG (tyrosine 3-monooxygenase/tryptophan 5-monooxygenase activation protein gamma)
- ZBTB1 (zinc finger and BTB domain containing 1)
- ZNF136 (zinc finger protein 136)
- ZNF629 (zinc finger protein 629)

Down-regulated or lower (52):
AIG1, ALDH1A1, ANKH, ANO5, APPL2, ARMCX6, B3GNT2, C1orf21, CBX5, CHD6, CLASP1, CLEC18C, CLIP2, CNGB3, CPNE5, EDNRB, EFCAB12, ELFN1, FGD4, FXYD5, HLTF, HPGD, IVNS1ABP, LGALS12, LRATD2,
LRP11, MAGEA8, METTL27, MIEF2, MOGAT1, MTCL1, NOTO, PCED1B, PGM1, PLA2G10, PLS3, RNF141, RNF2, ROPN1L, SDC3, SPON1, SPRR3, TMPRSS11D, TRIM67, TRPC6, TSPAN16, TSPAN2, WASF3, WDR17, ZFYVE21,
ZMAT3, ZNF416
